Organism: Homo sapiens
Source: Enrichr library LINCS L1000 Chem Pert
Set type: genes differentially expressed after treatment with a drug or compound
Resource: https://clue.io/

Up-regulated or higher (30):
CD44, HAVCR1, COPZ2, FOXC2, IGHM, LSM14A, DTNA, HSP90B1, LHFPL6, CCR9, CAPRIN1, ADH5, CD80, LIMK1, PTPRO, SH3BP5, HSPH1, KLHL21, ATXN2L, CEP104, DICER1, MBNL1, KLHL26, RFC5, LAP3,
PHGDH, AASS, ARL6IP1, APOE, PTK2B

Down-regulated or lower (28):
AFM, CES1, BTG2, CHEK2, SKIC8, CCL18, PRKAR1B, COBLL1, LSR, CCHCR1, HCK, STAT5B, BRCA2, TSLIG2, COG7, NELFB, CENPM, CPS1-IT1, DENR, HESX1, PLEKHH3, FXYD5, TBP, CLUL1, DAXX,
CPS1, GABRA4, TMCO1

Gene set: CPC014 HT29 6H-BRD-A80960055-10.0
